# CPC006 NCIH2073 6H-pp-110-22.2

Organism: Homo sapiens
Source: Enrichr library LINCS L1000 Chem Pert
Set type: genes differentially expressed after treatment with a drug or compound
Resource: https://clue.io/

Up-regulated or higher (110):
ADCY9, ADRA1A, AGK, AK2, AK4, ALG8, ANAPC5, ANK1, ANKRD26, ANXA2P2, APAF1, ARL6IP4, ART3, ATAD2, ATN1, ATP2A3, ATP2B1, ATP6V0A2, C6orf62, CAMK2B, CASP10, CBLL1, CD164, CDC14A, CDH17,
CDT1, CLINT1, CLN5, CMAHP, COLGALT2, COQ6, COX7A2, COX7B, DACT1, DDB2, DECR2, DIAPH1, DPT, DYNC1LI2, ETV2, EXO5, FBLN2, FTSJ1, GAR1, GHR, GPER1, GPR37, HERC5, HFE, HMOX2,
IDUA, IFT122, IGHM, IL16, ITGA4, ITGA7, ITGB3, ITM2B, ITSN2, KCNA10, KCNA2, KCNQ1, KDSR, KIAA0509, KLF3-AS1, KLK13, KRT31, L1CAM, LAMB4, MAPK14, MARCKS, NPRL3, NR2F6, NSG2, NTRK2,
OPRM1, PGAP3, PGRMC1, PIK3R3, PLEKHH3, PLLP, PMPCA, PNLIPRP2, PRG4, PRPF18, PRY, PTGDR, PYCR3, RARB, RASGRP2, RREB1, SASH3, SLC25A46, SLC26A1, SQOR, SSBP2, ST3GAL6, TAX1BP3, TCF12, TGFBR2,
TMT1A, TNPO2, TRAM2, ULK2, USP14, VCAM1, ZNF232, ZNF473, ZNF83, ZWILCH

Down-regulated or lower (97):
AASS, ACOX3, AK2, AKR1B1, ANXA11, APOE, ARHGAP25, ARMH3, ARPC2, ARSD, ASIC2, ATP5MJ, AURKA, B4GALT3, BATF, BCL7A, BMP1, BSPRY, BUB1, BZW1, CACNG4, CACNG5, CALML4, CALML5, CASKIN2,
CCHCR1, CD81, CEACAM7, CENPC, CENPS, CEP135, CEP170, CEP57, CFLAR, CHI3L1, CHPF2, CLN3, CNTN1, COL11A2, COL16A1, COL4A3, COX5B, CR2, CSF2RA, CUL5, DDX19A, DSG2, DUSP4, EIF2B3, ELAC1,
EPS8L2, ERP44, FAM13A, FIRRM, FNDC4, GABRR2, GAPDH, GPER1, GPX7, HAGH, HDGFL3, HNRNPAB, HNRNPH2, HOMER2, IL1R1, IL21R, INPP1, LDAH, LPGAT1, NPEPL1, NREP, NUSAP1, PDGFRA, PLXNA1, POLG2,
PPP1R14B, RAB27A, RAI14, RPA1, RPL18, RREB1, RRP8, SEC22B, SGCB, SH3BP5, SLC5A6, SOX11, SPINK2, SPP1, ST7, STMN1, TEX41, TNFRSF21, UBE3B, URI1, VCAN, WASHC3
